Organism: Rattus norvegicus
Source: Enrichr library TG GATES 2020 (part 1 of 2)
Set type: genes differentially expressed in rat or human cells and tissues after a compound
Resource: https://toxico.nibiohn.go.jp/english/

Genes (4515):
Acbd6, B4galt5, Myadm, U2surp, Cyth1, Trim37, Prelid3b, Pgap6, Lrpprc, Pmvk, Slc46a3, Rcsd1, Inpp5e, Usp9x, LOC102547155, Hecw2, Pcsk5, Cryzl1, Cox17, Spry2, Kitlg, Lpl, Tmem245, Atox1, Apbb1ip,
Apmap, Gnmt, Snrpe, Ubqln1, Tchp, Gramd2b, C2h4orf33, Arid4a, Ap1s2, Slc5a1, Gstm7, Nf2, Rpp21, Snx2, Dusp18, Naprt, Pycard, Hexb, Kng2, Fbxw17, Neurl1, Ptk7, Bspry, Cxhxorf38, Cd55,
Nav2, Apip, Gnat1, Cblc, Bri3bp, Ssr4, Bex2, Slc66a2, Gm2a, Col6a2, Camk2d, Nol3, Col9a3, Srd5a1, Trit1, Fgf21, Cideb, Ctnnbip1, Gucy1b2, Arhgap35, Ugt2b34l1, Slc25a28, Ifi35, Aimp2, Egln3,
Ptbp1, Naa60, Tent4b, Me2, Eif3a, Slc41a3, Fhl2, Ddc, Cyp2a2, Ccdc22, Cfap126, Aldh9a1, Lsm11, Csf1, L3mbtl2, Rbm45, Arnt, Klhl13, Arap2, Extl3, Ak1, Lrrc8d, Bag3, Pygl, Josd2,
C8h11orf71, Tspan18, Coro2a, Gypc, Tnk2, Mylk3, Coq8b, Capzb, Ddx27, Stard6, Cep68, Adra2b, Slc48a1, Clec7a, Polr3c, Mapt, Usp43, Cldn4, C9orf72, Nbea, Tnfrsf21, Pyroxd2, Sptbn1, Timm13, Hook2,
Proc, Plscr3, Srpx, Pwwp3b, Elp1, Zfp219, Gcgr, Mpdz, Kti12, Inmt, Tomm6, Cxcr4, Plg, Abhd1, Hbs1l, P2rx7, Cpt1b, Haao, Prr13, Cr1l, Mbnl2, Wars1, S100a9, Ednra, Rhog,
Mon1b, Arpin, Pnpo, Atp6v1g1, Hscb, Ddx18, Ahnak, LOC100360470, Rab3d, Nr1d2, Midn, C1galt1c1, Tmem98, Tmem87b, Hyal2, Fkbp8, Btbd10, Ndrg1, Slc28a1, Ripply1, Lrrc4c, Scrn3, Angptl6, GM9833, Ccnb1,
Eif1ax, Aspn, Nop9, Adrb2, Ppp1r26, Lpcat1, Ssu72, Mmut, Cables1, Gbp7, Faap20, Mcm6, Mpdu1, Wdr3, Snx11, Tcf20, Pon1, Pcbp2, Got1, Tmem54, Tfdp2, Alkbh1, Hpca, Ccdc80, Isoc1,
Fbxo30, Cdkn1b, Zmym5, GM11808, Rhoh, Ptpn23, Clic2, Limch1, Dbn1, Arhgef10, LOC100912151, Cdc50b, Hmgcs1, Slco1a1, Lamc1, Rfc3, Eif3i, Zzz3, Parp6, LOC100912002, Lin7a, Mterf2, Cldn6, Ranbp10, Bcar1,
Med9, Eif3m, Rnf39, Tnfaip8l2, Cd83, Fga, Pptc7, Tmx1, Chaf1a, Aqp9, Dpyd, Atp13a2, Dhx58, LOC102555644, Acaa2, St6gal1, Dcn, Dnase2, Acox3, Sec22a, Mtpn, Tdrp, Rnps1, Smc5, Sub1,
Hnf1b, Barhl2, Gucy2c, Thbs4, Sirpa, Ccp110, Hsd17b10, Cdk14, Ankmy2, LOC100912602, Wbp4, Akr1a1, Cct3, Eif5a2, Aspdh, C11h21orf91, CBM2, Slc6a6, Osgin2, Lama3, Mlxipl, Map3k6, Insl3, Fgb, Ccdc43,
Tesc, Sh3bgrl2, Atp2b2, Calhm6, Slc4a4, Arhgef26, Pgpep1, Cab39l, Cyp2t1, Tspo, Actn1, Suox, Hsd17b7, 2610008E11Rikl, Socs5, Med4, Rgl2, Fam180a, Rpl11, Pttg1, Pigt, Tut7, Slc12a4, Fahd2a, Snx14,
Rtl6, LOC290071, Nat9, Cpq, Clybl, Cyp2d3, Cyp2d2, Alox5ap, Hopx, Pabpc1, Map4k4, Zfp267, Ranbp17, Plpp2, Ifgga2l1, Dnaaf9, Rad50, Ctbp2, Bbs5, Aftph, Pigl, Zfp654, Epha4, Prkcb, C2h5orf22,
HAND2OS1, Lgals3, Nudt16, Snapc1, Hid1, Lman1, Arhgap28, Emp2, Mipol1, Cyp2b3, Rragc, Ddx39a, C2cd2l, Ttc36, Bsg, Mafk, Tmem43, Bpgm, Fxyd1, LOC100909928, Lox, Vkorc1, Tp53inp2, Aqp7, Rnf122,
Slc37a1, Mb21d2, Man1a1, Lamtor3, Mospd3, Togaram1, Pycr2, Gpsm3, Alad, Kctd3, Ggct, Rac2, Sdf2l1, Slain2, Mycbp2, Dkk3, Lrrc71, Aco2, Ankrd33b, Nfatc1, Sort1, Nhej1, Txndc12, Plcxd2, Apela,
Cd9, Papss1, Nsa2, Stxbp1, Acly, Rpl12, Actr1a, Rpl6, C7h12orf75, Fgd4, Cyp2j10, Emc10, Gns, Daam1, Snai1, Wdr12, Mgll, Amigo1, Mthfs, Slc37a4, Tnfrsf11b, Acot9, Slc22a7, Tbxas1, Ggh,
Lamb3, Saxo1, Ipo11, LOC120102855, Gnl1, Slc27a5, Ccnd2, Ghrl, Mrpl23, Wdr70, Retsat, St3gal4, Ccm2, Zfp280d, Agl, Fbxl17l1, Zfr, Rhbdf2, Nup210, Serf2, Eef2, Junb, Zfp84, Coa3, Epcam,
Ctps2, Ndst2, Mapkapk3, Kat2a, Ube2k, Rpp40, Rpl14, Nhsl3, Noc4l, Slc1a5, Lclat1, Ppard, Hspa4, Morn4, Mppe1, Arfrp1, Slc38a4, Elovl2, Nt5dc2, Plaa, Irgm2, Sqstm1, Dennd2c, Rasl11b, Lipc,
Smchd1, Eif3l, Sirt4, Reps1, Id3, Tbc1d16, Tsnax, Plpp3, Gjb1, Hnf1a, Stac3, Drc3, Aldh3b1, Cct6a, Stk4, Nqo2, Cth, Pls3, Rimkla, Ppp3ca, Ankrd10, Unc13b, Cdo1, Drgx, Tmem109,
ALDR5, Hsdl1, Ctxnd1, Cep164, D2hgdh, RT1-CE5, Lbhd2, Vezt, Atf3, Dusp6, Ddx31, Hs1bp3, Slc22a23, Saal1, Slc20a2, Mtcl1, Cfdp1, Adgre5, Capg, Klf6, Ldoc1, Kat14, GM7935, Tmem183a, Tzmp1,
Prkch, Atl2, Ift38, Msn, Otulinl, Cobll1, Hebp1, Plcd1, Pdcd6, Pfn2, Pld3, Gucd1, Pfdn2, Dnajc22, Tmt1b, Ncoa3, Aen, Abat, Ppie, Hikeshi, Tyrobp, Ddx1, Cxcr3, Acadsb, Ccdc66,
Ppp1ca, Cntrl, Hpcal1, Sh3bp5, Snap23, St7l, Akr1c1, Pla2g2c, Sp100, Cmip, Crip2, Plcb4, Kiaa1671, Rflnb, Ces1d, Micall2, Sphk1, Rprm, Arhgap11a, Pus3, Rrp15, Zfta, Slc43a1, Manbal, St3gal2,
Sqle, Atrn, Dhrs3, Dync2i2, Arhgap17, Immp1l, Gemin8, Chchd5, Eea1, Adgrg1, Ifrd2, Nup43, Srpk1, Atr, Nup93, Spa17, Tmem139, Mff, Robo2, Krt19, Ttll10, Wwp2, Nfkb2, Zc3h8, Pkib,
Chd3, Trmt10b, Ccdc167, Dpp4, Orc2, Polb, Pdcd11, Kpna3, Mapk9, Lyrm2, Zfp512, Bckdha, Csnk1e, Abtb3, Rell1, Upp1, Xkr8, Hook1, Efhd1, Nr2c1, Oxct1, Tcf19, Tmbim7, Wwc2, Atg9a,
Sgce, Tmem147, Lrrfip1, Gid4, Xpo1, Stk11ip, Sik1, Urad, Ephx1, Aldh7a1, Mfsd12, Ppil3, Mtcl2, Lrtm2, Soat1, Pradc1, Gpr146, Psat1, Csad, Grk5, Abhd11, Ankrd42, Cd53, Rps15a, Prnp,
Slco3a1, Col1a2, Dnajc10, S100a4, Psmd11, Cdt1, Fbn1, Nup37, Avpi1, Itih3, Zfp287, Ucp2, Rps16, Styxl1, Slc31a1, Aprt, Eci1, Cotl1, Tmem37, Ankrd46, Ceacam1, Mfge8, Arl5a, Amot, Tbc1d2,
Rnf144b, Pop1, Kdsr, Mesd, Fam89b, Hao2, Mal2, Plxna1, Apoc2, Foxk2, Ndst1, Vil1, LOC100910650, Slc17a2, Aimp1, Pip4k2a, Lrp3, Utp4, Trak1, Thnsl2, Mcm5, Sigirr, Cd99l2, PRDX2-PS2, Il1r2,
Lgr4, LOC100911719, Acsm3, Coro1a, Syf2, Mcee, Foxa1, Lpin1, Banf1, Spg7, Extl1, Id4, Pafah1b1, Cyb561d2, Phlda3, Nxpe2, Bcl9l, Clstn1, Prkaa2, Gpc3, Tubb6, Plxnc1, Stard4, Trmt10a, Mettl16,
Tcn2, Fkbp5, Mrpl55, A3galt2, Rgmb, C1galt1, Mex3c, Fjx1, Gjd3, Vtn, Apon, Lztfl1, Cnn2, Lmna, Ripk3, Ptprs, Asl, Rxra, Mapk3, Anxa1, Aspm, Pip4k2b, Cers5, Timcc, Rexo2,
Sos1, Def8, Ibtk, Asgr2, Sfrp1, Zc2hc1a, Ccdc34, Rplp2, Itgb1, Ptprd, RBM12B1, Spring1, Sh3glb1, Tgfb3, Lmo4, Ccna2, Pea15, Mrpl12, Capn6, Unc5b, Ncoa2, Wdtc1, Tmed1, Sun1, Serpina3l,
Tkfc, C8a, Il6st, Trappc6b, Eif4b, Helb, Armcx1, Zfp275, Cep170b, Ezh1, Heyl, Krt18, Nck2, Mvk, Aldh4a1, Lynx1, Tbcel, Tert, Gstcd, Shtn1, Lasp1, Fabp2, F2r, Gfm1, Eif2s2,
Xpot, Fads2, Lgmn, Ddr1, Cyp1a1, Vps11, Arnt2, Sptlc2, Lims2, Sirt2, Tmcc3, Klf12, F8a1, Tbrg4, Stard10, Gmfg, Ssrp1, Taldo1, Ncaph2, Reln, P2rx1, Ralgapa1, Tmem41a, Dph3, Cox6a2,
Resp18, Chic1, Helz2, Axin2, Acbd5, Bmp5, Cct7, Qng1, Trim24, Inhca, Zbtb4, Orai3, Rab30, Sec63, Rftn1, Pde6d, Phlda2, Nup85, Dnajc15, Snrpd1, Bcl10, Acat1, Hps1, Mbtps2, Card10,
Mrpl21, Nectin3, Pon3, Lyrm9, Nudt9, Fabp1, Ift81, Actg1, Man1b1, Rpl37a, Sar1b, Zwilch, Yeats4, Ocel1, Slc7a1, Cstb, Hyal3, Mpnd, Zfp664, Gabrp, Psmb9, Cyp4a8, Tmtc1, Dgkd, Pck1,
Eif4g3, Ccl21, Gmnn, Fam89a, Naca, Hspbp1, Ino80b, Phc2, Bmerb1, Pde8a, Macir, C12h12orf43, Ampd3, Smap1, Zc3h14, Rnf144a, Hdhd2, Ccdc117, Nr3c1, Apoa2, Grhpr, Bgn, Fam184a, Cdh22, Klhl24,
Taf4b, Rsad2, Dst, Abca8a, Etnk2, Rpl7, Spp1, Exoc6b, Il1b, Tmco6, Dlgap1, Nop53, Sema6a, Gpld1, Ift80, Mllt6, Rad23a, Dctn5, Nox4, Abtb1, Ldb1, Cttn, Cdc42, Trmt61a, Mettl23,
Fat1, Epb41l4a, Sfxn3, Nme1, Tmem185b, Spg21, Sugct, Emp3, Myrf, Fgfr2, Cobl, Melk, Wee1, Apbb3, Cyp2c23, Baat, Ambp, Ptgds, Prkaca, Pdgfc, Stau2, Slc30a10, Tcea3, Gpt2, Raph1,
Krt79, Tcf21, Chrm3, Tff3, Kdm6b, Glb1, Aif1, Boc, Gtpbp2, Zdhhc13, Atp6v1f, Cc2d1b, Aida, Bop1, Gpat4, Cep20, Fmo2, C18h18orf54, Shprh, Clu, Lyar, Nfe2l1, Nid2, Ergic1, Cpsf6,
Josd1, Ulk2, Ttpa, Dnajc3, Rasgef1b, Prpf38a, Pcolce, Slc16a6, Fdxr, Aff4, Cgn, Ramp1, Hsd17b4, Dbndd2, Orc3, Mtmr12, Jak2, Rdh10, Ptpn11, Cited2, Cdv3, Nfu1, Pla2g12a, Nckap1l, Clns1a,
Hgd, Bzw2, Rad23b, Iqgap2, Evi5, Msra, Nptn, Maged2, Rhoa, Cyp4v3, Tifab, Poglut1, Gpx1, Cxcl6, Mmp23, RT1-S3, Ninj1, Spata33, Klc4, Adck5, Rps23, Ddx20, Ppp1r15a, Nme3, Smyd2,
Wdr11, Zcchc10, Ptgfrn, Zfp688, Hsd17b2, Cfhr1, Ptms, Dsg2, Rbpms, Cidea, Lbp, Ehhadh, Degs1, Osbpl1a, Pdlim1, Rpl41, Ces1c, Tom1l3, Cdc42se1, Tril, Plcb1, Arf6, Spink1, Efna1, Kcnj8, LOC102547700,
Arhgef3, Igfbp1, Kcng3, Grb14, Usp18, Cstpp1, Oxsr1, Lyz2, Slc25a24, Elovl1, Arhgap10, Osbpl8, Cst3, Vps39, Adss1, Sars1, Rps24, Nupr1, Cpa3, Fam53b, Dffa, Mtch1, Elovl6, Cyp2d4, Sfxn1,
Stk16, Adamts7, Ddx5, Slc35a4, Gstp1, Cops7a, Ywhaq-ps1, Bcl11a, Smad2, Tmem14c, Rps6ka2, Gnpda1, Nipsnap2, Fcrla, Pabpc1l2a, Atp10a, Bcl3, Ddhd1, Lysmd4, Lcat, Osbpl3, Acsl1, Fnta, Entpd2, Zbtb45,
Mrps33, Impdh2, Tmem123, Rangrf, Hspd1, Deptor, Dcp1b, Abca3, Fabp12, Cttnbp2, Fech, Dtx4, Tomm5, Tbc1d1, Arhgdia, Ank2, Pcnx4, Mid1ip1, Tmem131, Srd5a3, Rnf185, Pink1, Il17ra, Angptl2, Emp1,
Cndp2, Cutal, Aldh1a3, LOC100911253, Mrpl35, Adap2, Atl3, Creb3, A1cf, Zng1a, Gadd45g, Plekha1, Kif12, Nus1, Slc39a8, Myo5b, Srsf1, Smim3, Gpx7, Nop2, Cdc42bpb, Lamc2, Aldoa, Rnf20, Bola1,
TPRGL, Pus1, Ptpre, Dus4l, Mid2, Ifitm1, Lect2, Slc35a5, Aff1, Smim24, Fxyd6, Aspg, Rpl22, Gpkow, Cdkl2, Xk, Farsa, Dnajb14, Ctsh, Sdr39u1, Filip1l, Srpx2, Pgrmc2, Slc13a4, Opn3,
Mfsd11, Serpinh1, Itgb6, C20h6orf136, Gstt1, Qtrt1, Rplp0, Rab32, Dync2li1, Nadk2, Eif4ebp1, Mgst3, Cc2d2a, Rmdn2, MUP8, Chmp2a, Dcdc2a, Ttc39b, Bak1, Ercc8, Ap1s1, Pecr, Elp5, Cytip, Dnaja1,
Ghitm, Igdcc4, Dtymk, Krabd3, Pamr1, E2f5, Fzr1, C5h1orf159, Pdk4, Vsig10l, Pdlim3, Pdp1, Uox, Fam13a, Bltp1, Pgap2, Lamp1, Polr1a, Glrx2, Gid8, Ppa2, S100a16, Mvp, Cyp4f1, Ppp2r5c,
Csf3r, Tns2, Slc38a1, Ivd, Lyst, Enc1, Anapc4, Cdcp1, Prss23, Cdh3, Tdo2, Fxyd3, Atp6v1d, Zc3h13, Frmd8, Cdip1, Sptb, Lrrc8e, Pgm1, Calhm2, Tmem62, Ammecr1l, Inpp1, Pitpnc1, Slc25a13,
Phf6, Rnf141, Clec12a, Gas2l1, Pstk, Kctd1, Irf1, Mrps2, Psen1, Rnf138, Elovl5, Diablo, Chd4, Cygb, Rela, Epn2, SCPRO2, Cd74, Npas2, Gpr137b, Ppp2ca, Masp2, R3hdm1, Ifitm2, C1h19orf12,
Laptm5, Cfh, Il36b, Ttc3, Strn4, Tasor2, Cyba, Lcn2, Ckap4, Ywhah, Acmsd, Rcan1, Tap1, Sectm1b, Hectd2, GM15772, Olfml2a, Nsf, Pgs1, Ublcp1, Mbd1, Sting1, Sec14l2, Tmem184c, Igf2r,
Ubtd2, Minpp1, Zhx2, Slc45a3, Zfas1, Cog6, Rtn4rl2, Homer3, Adora2b, Nudt5, Tspan5, Pik3c2g, Nap1l3, Nme2, Timm17a, Tax1bp3, Rhoxf8, Asah1, Bola2, Hibadh, Isoc2a, Lta4h, Acsl5, Por, Acot2,
Pitpnm1, Isyna1, Cap1, Patj, Adsl, Rhob, Cipc, Foxh1, Atp13a1, IQSCHFP, Cpn1, Gart, Rilpl1, Anxa3, Fabp7, Egr2, Acvr1c, Fbxl5, Akap1, Phtf2, Plaur, Dnpep, LOC102556470, Prodh1, Sil1,
Pklr, Zranb2, Amfr, Hmg20a, Arf3, Prickle1, Cmtm6, Mtmr4, Arpc3, Ppp6r3, Aurkb, Ipo7, Pkia, Trmt6, Adar, Dolpp1, Atp6ap1, St3gal3, Svbp, Ica1, Higd1a, Rbbp8, Glyatl2, Gstm3, Pafah1b3,
FAM177A, Syap1, Arhgef28, Hbegf, Kank1, C5ar1, Gulo, Gpc4, Zfp212, Gnb1, Mmd, Dzip1l, Rps3, Cds1, Muc5ac, Entrep3, Skil, Htatip2, Eif2b1, Kmt5c, Abi3bp, Il1r1, Serpina7, Apcs, Aqp8,
Prmt7, Arsb, Umps, Slc7a11, Ggta1, Ptprb, Ptges2, Eif2b3, Golt1b, Zfp354a, Tmem138, Usp46, Cdyl, C2cd2, Prkab1, Vldlr, Scfd2, Armc1, Ccdc120, Coq8a, Sppl2a, Slc35e3, Tex10, Pfkp, Tcf12,
Pdcd10, Hck, Pcbd1, Zfp710, Cx3cl1, Gmfb, Mcrip2, Fbxo5, Hpn, Tomm20, Carm1, Qsox1, Mamdc2, Gadd45a, Cdk19, Pbdc1, Rabgap1l, Pacs2, Otc, Npl, Snx24, Vwa8, Cdh17, Bmf, Pbx3,
C13h1orf116, Abl2, Paox, Polr3g, Wipi1, Trim28, Ppp2cb, Pclaf, Ca1, Siral1, Evi2a, Ca11, Nt5c3b, Ifih1, Dio1, Dus1l, Cyp3a9, Dusp7, Ccl19, Fkbp1a, Tango2, Trim2, Cflar, Ano9, Map1lc3a,
Rps15, Klf15, Ets2, Pfkfb3, Egr1, Sergef, Ktn1, Dcun1d4, Dab2, Rbm38, Krt23, Slc24a2, Cd86, C5h1orf210, Folr2, Tenm4, Cttnbp2nl, Oas1a, Mmp2, Kctd6, Mak16, Zmiz2, Ccdc88c, Cask, Pcdh17,
Csrp1, Casp8, Frrs1, Pcp4l1, CD244A, Rpusd4, Zbtb8os, Tbc1d30, Fntb, Prc1, Pacsin2, Hivep2, Prkcz, Mlec, Hmces, Man1a2, Zfp955a, Ccdc68, Lrig3, Gstp3, Nle1, Cdkl5, Glt8d1, Sash1, Slc5a6,
Dync1h1, Tns3, Ldlr, Chst14, Nmt2, Tfr2, Dpysl2, Trappc4, Slc12a6, Plod2, Cdc42ep5, Rpl13a, Tspan9, Apol9a, Arhgap15, Ccser2, Procr, LOC102546784, Smlr1, Ctsc, IGF1SL2, Slc39a5, Fetub, Jam2, Pitrm1,
Mrps18a, Alkbh2, Zc3h7b, Rflna, Ints3, Chrna7, Abcc5, Ppp1r18, Nim1k, Tceal9, Itih2, Cdc23, Acot12, Dstl1, Ift25, Ca8, Rarres2, F9, Atp6v0c, Cyp1a2, Dlgap4, Mknk1, Col6a3, Rbm43, Faxdc2,
Mad1l1, Tnip2, Tm6sf1, Ngrn, Adam11, Utp15, Pomgnt1, Cox7a2l, Acsm1, Ier3, Anks1b, Prdx3, Zfp958l1, Pcid2, Fam171b, Isg20, Xpnpep3, Spata6, Gprasp2, Ppp1r12a, Xpo4, Ces1e, Popdc2, Dele1, Igsf11,
Foxp1, Dspp, Esr1, Eef2k, Podxl, Fkbp3, Add3, Chek2, Stambpl1, Zc3h15, Serpina3c, Brat1, Wipf1, Rbms1, Sccpdh, Traf3, Rcn1, Kcnq1, Lrrc51, Mgmt, Polr2g, Nsmce3, Rnf125, Cst6, Tacc1,
Esrrg, Csgalnact1, Surf4, Prom1, Acss3, Heatr1, Rft1, Dao, Aoc1, Fgl1, Apom, LOC102549726, Arl10, Art4, Adtrp, Rasa3, Tsc22d4, Akap8l, Slc39a13, Nsdhl, Ei24, Tma16, Anxa2, Mdn1, Fstl3, Cyth3,
Nat8, Gipc2, Cdr2, Cxcl12, Slc38a3, Itgb1bp1, Ube2h, LOC501038, Mphosph6, Csf1r, S100a14, Thrb, Tcfl5, Mzt1, Tsx, Fmo3, Cox15, Dnaja2, Ptp4a2, Cmtm7, Nherf1, Rgs10, Igsf8, Nvl, Pals2,
Cdk12, Anapc2, Plbd2, Kcnab1, Gas2, Rbck1, Bysl, Nectin2, Stk17b, Flcn, Fgfr1, Vrk1, Slc35f6, Adgra3, Tyk2, Alkbh5, Khk, Eif2ak1, Pabpn1, Crebl2, Pm20d2, Abcb11, Slc22a4, Sltm, Chdh,
Ccni, Fermt3, Dock10, Ifi30, Hes6, Fam171a1, Cab39, Mtus1, RT1-Ba, Stard5, Htra1, Ddx19b, Czib, Ifi27l2a, Tatdn2, As3mt, Krt87, Stn1, Slc66a3, Spata2L, Noa1, Bbox1, Rab5if, Slc6a13, Anxa4,
Clpx, Rapgef1, Fam120c, Rig1, Trpm4, Clock, Selenop, Disp1, Pex5, Bckdk, Slc16a10, Rnf139, Rpl34, Xpo7, Sardh, Pno1, Qpct, Crb3, Mex3d, Echdc2, Tef, LOC102550606, Lhx2, Stx2, Bhmt2,
Ltc4s, Atp6v1e1, Krt7, Lgals2, Efemp2, Nrg1, Pard3, Steap3, Ilf3, Qprt, Nmi, Prmt3, Crat, Mllt1, Nek6, Pla2g6, Pla1a, Prrc2a, Cd24, Sh3bp4, Cxcl1, Bola3, Kazald1, 1810009J06Rikl, Acbd4,
Klhl12, Rab12, Atg7, Morc2, Tekt1, Cyp4f4, Srp19, Rapgef4, Cyp39a1, Limd2, Actc1, Fbxo8, Slc2a5, Tpm3, Pcgf6, Ero1b, Slc10a1, Ola1, Albfm1, Ppp1r9b, AMD2, Gdpd5, Glrx3, Polr1b, Rpa2, Snx1,
Impa2, Mxi1, Tfpi, Ca2, Slc22a3, Wwp1, Pkp4, Hspbap1, Cdc42ep1, Dhx30, Pip4k2c, Txnip, Anp32a, Metrnl, Vangl1, Gkap1, Pdk3, Cystm1, H2bc21, Mad2l1, Smim1, Gcnt2, Pafah1b2, Ints2, Col3a1,
Pnkd, Eif2a, Aqp1, H1f6, Inhbb, Kcnn4, Itgb3bp, Cep120, Pgm2l1, Kpna1, Hltf, Tmsb15a, Cldn7, Slco2a1, Ip6k2, Hspb8, Ccdc124, Dap3, Bcl6b, Adcy10, Tapbp, Gpnmb, Gtse1, Slc8b1, Lpgat1,
Cldn10, Etf1, Sez6, Phf20, Cep78, Rnaseh2c, Rnf19a, Mrpl24, Akr1b7, Tfrc, Hagh, Gramd4, Tmem63b, Fstl1, C1qbp, Bmal1, Arhgap44, Ccng1, Mdm2, Prss8, Itpr2, Spats2, Irf9, Sorl1, Rex1bd,
Lsm3, Rab6a, Prdx4, Cachd1, Fahd1, Caprin1, Glg1, Dsc2, Cdhr2, S1pr1, Ddr2, Med10, Naa12, Reep3, Pter, Akap13, Hgs, Stk39, Nfam1, Gas6, Anp32e, Agrn, TMEM170, Trim32, Agxt,
Ctss, Ctdsp1, Them4, Slc22a8, Otub2, Sgcb, Ppm1h, Yrdc, Smoc1, Slc25a16, Grn, Slc18b1, NAIP3, Pcyt2, C7h8orf33, Aqp5, Gck, Osbpl5, Tom1l2, Itm2c, Fbxo9, Rrp1b, Fam3c, Slc6a9, Myh7b,
Sema3c, Hnrnpf, Gsdmd, Ociad2, Sptan1, Rgs2, Sds, Zfhx4, Insr, Nol10, Gckr, Insig2, Stard13, Gprc5c, Nkiras2, Adprh, Eif3g, Adpgk, Anks4b, Znrf2, Clpp, Cers2, Tfpt, C2h4orf46, Slc46a1,
Gtf2h1, Arhgap1, Pus7l, Eif5a, Bmpr1a, Lgals4, Ccl3, Ddx21, Smarcad1, Slc39a6, Cd1d1, Csnk2a2, Rtp3, Bcat2, Smn1, Rpa3, Marcks, Ly6e, Mindy3, Thop1, Smim22, Abcc4, Slc2a1, Mta3, Hmox1,
Slc35a3, Acss1, Acad10, Gtf3a, Cux2, Casp1, Farp1, Fzd4, Cd3d, Ppp1r15b, Ttpal, Dok1, Zfyve21, Pi4ka, Rtn1, Tec, Mpeg1, Eif1-ps3, Slc23a4, Amotl1, Gcdh, Decr2, Actr6, Atp6ap1l, Gbp2,
Tmem119, Sult1c3, Pdgfa, Tmem140, Plxdc2, Ppp1r13b, Hsdl2, APOO-PS, Krt20, Nudt2, Arpc5l, Krt4, Pusl1, Dcxr, B3gnt7, Med12, Adh7, Smarca4, Fndc4, Fcgr1a, Ticam1, Rap1gap, Agtrap, Crem, Plekha4,
Adgrg6, Hao1, Col6a1, Gtf2h3, Tnfrsf12a, Slc15a3, Map2, Mmgt1, Cyria, Psmg4, Cct4, Cd3g, KIS2, Agtr1a, Smarca2, Tap2, Ebna1bp2, Plod3, Irak3, Chpt1, Pin1, Adam10, Slc25a4, Prkaa1, Nedd4l,
Ccdc86, Hk1, Mycl, LOC103690347, Ftsj3, Shc4, Klf3, Hsd11b2, Poglut2, Ap2a2, Ppl, Qrsl1, Myof, Tnfaip6, Anks1a, Pglyrp1, Tmem87a, Slc22a25, Eif6, Tor1a, Acyp1, Stom, Ndufaf5, Oaf, Mab21l3,
Uckl1, Gtf2f1, Slc35b1, Rac1, Heatr5a, Eef1b2, Slc12a2, Kcnma1, Hnf4a, LOC100912093, Rsrp1, Psenen, Bhlhe41, Srfbp1, S100a8, Gsto1, Pou6f1, Fkbp11, Eaf1, Oxr1, Coxfa4l3, Cgref1, Apobec1, Myo5c, Tmem38b,
LOC100911030, Trps1, Ifnlr1, Alpl, Akr1d1, Mapk8, C11h3orf70, Rrm1, Ccdc92, Hacl1, Gdi2, Psma7, Eif2b4, Azgp1, Rem2, S100a11, Xtbd1, C1qc, Gsta3, Loxl2, Tlr1, Cpe, Ralb, Cstf2, Gng5,
Vstm2b, Cyp3a23-3a1, Kif20a, Vps35, Tubg1, Arvcf, Igsf21, Steap2, Sp140, Tgfb1i1, Slc15a1, Plekhh1, Sema5a, Fgfr3, Odf2l, Fhit, Aass, Abcd1, Bkgd, Rarg, Phtf1, Snx25, Thnsl1, Hnrnpa1, Idh3a,
Pcgf3, Tpd52l1, Casp2, Rup2, Zfp646, Pigr, Fam114a2, Aldh5a1, C7h19orf25, Smad3, Itih4, Rps6ka4, Tmem33, Ephb3, Dcaf8, Efhd2, Bin2, Tbc1d14, Sec16b, Abracl, Ybx3, Polr2e, Akr1c3l1, Pkp1, Flot1,
Ctsz, Fitm2, Gmppb, Fads3, Uba6, Macrod2, Il10rb, Parvb, RT1-Db1, Nherf2, Prkar1b, Plk2, Ugdh, Psmg2, Ikzf5, Atp6v1b2, Plscr1, Selenoi, Afdn, Bcas3, Rnase4, Rpl27, Myl12a, Frzb, Mki67,
Tat, Clba1, LOC102548205, Cln3, Ube2j1, Rtp4, Gss, Ppic, Mtf2, Nap1l1, Stat2, PGAME1, Polr1f, Tcf7l2, Bicd2, Hyi, Acad8, Arhgef2, Dock6, Mcm3, LOC100911534, Rnd2, Abcb1a, Errfi1, Creld1,
Rab31, Map2k1, Sctr, Elf1, Sdr42e1, Psph, Otud1, Ocln, Itga5, Mrps22, Cmtm3, Ipo13, Bche, Ldlrad4, Fgfr4, Slc52a2, Gstt2, Chchd3, Gga2, Dennd2d, Acvr2a, Samm50, Tmem135, Eif3d, Mmp19,
Slc2a13, Eif3k, Ubac1, Pmm1, Cdk4, Plk4, Depdc7, Vapb, Pdcd2l, Wdr43, Pfn1, Xrcc5, Prmt2ip, Hacd2, Rtn4, Dzip3, Apoh, Slc16a13, Crlf3, Recql5, Fhl1, Orm1, Omd, Yeats2, Tmx4, Mat1a,
Nr1i2, Mad2l2, Odf2, Ap3m1, Scyl3, Agtpbp1, Dnph1, Rgs19, RT1-M3-1, Ncoa5, S1pr3, Ppp2r1b, Kalrn, Sprr3, Tpi1, Hebp2, EIF3J1, Arhgap9, Ydjc, Atp8a1, Desi1, Dgkh, Lpp, Grap, Rcc2

Set: 28d MP
